Organism: Homo sapiens
Source: Enrichr library L1000 Kinase and GPCR Perturbations
Set type: genes differentially expressed after knockdown, knockout, mutation or overexpression of the named gene
Resource: https://clue.io/

Up-regulated or higher (300):
AASS, ABCA6, ABI3BP, ABRAXAS2, ACOX1, ACSL6, ADAMTS20, ADGB, ADGRF1, ADRA1A, ADRA1B, ADRB1, AGBL3, AGTR2, ALK, AMBP, AMELY, ANGEL1, ANKH, ANKS1B, ART4, ASCL3, ASTE1, ATAD5, ATP2B3,
ATRNL1, ATXN7L1, AUNIP, BLTP3B, BPNT1, C19orf73, C22orf31, C5AR2, CACNB2, CADPS, CASKIN2, CCDC121, CCDC181, CCL16, CCT8L2, CDC40, CDH9, CDK5R1, CDK5R2, CDKL1, CDKL5, CDY1, CERNA1, CIITA, CLUL1,
CMKLR1, CNKSR2, CNOT4, COPS6, CPLANE1, CPLX2, CRHR2, CRYGB, CSN1S1, CT62, CTAGE1, CYCS, CYLC1, CYP2A13, CYP2F1, DCLK2, DCLRE1B, DDO, DDX25, DDX28, DGKB, DIAPH3, DKFZP434C153, DLGAP2, DNAJC8,
DOCK3, DTNB, EFNA2, EMC1, EMG1, EMSY, EXOG, FAM234B, FASTKD2, FBXO4, FGF8, FHL5, FLJ13224, FSCN2, FUT9, GABPB1, GABRA6, GBX2, GCFC2, GDNF, GFRA1, GIPR, GLRA1, GP5, GPLD1,
GPR25, GPR45, GPR6, GPR85, GRIK2, GRM1, GTF2A2, GYPE, HCRTR1, HERC2P3, HIC1, HMGCR, HNRNPA3P1, HS3ST3B1, HUS1, ID2B, IFNA2, IFNA5, IFT54, IL2, IMPG1, INCENP, ITIH3, JMJD6, KCND3,
KDM4D, KIF24, KIF5C, KLHL23, KNL1, KRTAP4-7, LCOR, LINC00588, LINC00652, LOC100294145, LOC400084, LOC57399, MAGI1, MAGOH2P, MCFD2, MCM3AP, MCPH1, MED20, METTL22, MGAT4C, MINDY2, MKRN3, MPV17, MRM3, MRPL16,
MRPL20, MRPS27, MSH3, MTMR8, MTUS2, MYCT1, MYH15, MYT1L, NCLN, NDUFAF5, NECTIN1, NFKBIE, NGDN, NOP14-AS1, NPC1, NRXN3, NSUN7, NTRK3, NTSR1, ONECUT2, OR3A1, OR3A2, OR5I1, ORC5, OSBPL7,
PACSIN3, PANK4, PAPOLB, PART1, PBX2, PCDH11X, PCDHGB6, PDE12, PDHX, PDSS2, PKIG, PLAA, PLCL2, PNLIP, PNLIPRP1, POLR1C, POP1, POU1F1, PPARA, PPBPP2, PPFIA3, PPIA, PPIAL4A, PRDM2, PREX2,
PRKAA2, PRKAG2, PRPS1L1, PSME2, PTGS2, PTPN22, PTPRJ, PURG, PVT1, PYHIN1, QSER1, QTRT2, RAB11FIP2, RAB9BP1, RAD51B, RAD54B, RARS2, RECQL5, RFC1, RFXAP, RIOK2, RNF17, RNF40, RNF8, ROBO4,
RPE65, RPL39L, RPLP1, RPS2P45, RYR2, SBSPON, SCARB1, SCN11A, SDHB, SETD2, SIGLEC7, SIRT4, SLC19A4P, SLC25A30, SLC25A4, SLC25A42, SLC26A2, SLC30A10, SLC5A7, SLCO1C1, SLIT3, SMIM2, SNAP25, SP3P, SPO11,
SRRD, ST3GAL5, STAMBPL1, STIMATE, TAAR5, TACO1, TACR2, TAF1A, TAS2R7, TAS2R8, TBX1, TDRKH, TEX12, TEX13A, TEX41, TGS1, THAP9, THNSL1, TIGD6, TMEM109, TNP2, TOE1, TRAPPC3, TRBV10-2, TRMT61B,
TRPC5, TSPAN2, TTLL4, UBE2K, URB1, UTF1, WAPL, XPO4, ZBTB14, ZBTB33, ZCCHC14, ZCCHC4, ZFP2, ZFP37, ZFYVE9, ZKSCAN5, ZNF174, ZNF234, ZNF236, ZNF280B, ZNF355P, ZNF571, ZNF576, ZNF614, ZNF771

Down-regulated or lower (300):
ABCD4, ACTB, ADAM20, ADAM5, ADAM7, ADAMTSL4, ADCYAP1R1, AGPAT2, AGRP, AIRE, AKIRIN2-AS1, AMN, AMOT, ANKMY1, ANTXR1, AP2A2, AQR, ARAF, ARHGAP28, ARSD, ASIC4, ASMTL-AS1, ATXN8OS, AVP, B9D2,
BAIAP2L2, BCL2, BFSP2, BICC1, BRD7P3, C13ORF41, C14ORF56, CA5B, CACFD1, CACNA1I, CACNB1, CALML3, CASK, CATSPERG, CBL, CC2D1A, CCDC57, CCDC9, CCR8, CD40LG, CDK2, CFAP410, CFL1, CHRNA10, CHRNA6,
CIAPIN1, CIZ1, CLEC4M, CNGB1, COL19A1, COPB2, COPE, CPLANE2, CRISP1, CRTC1, CSF2, CSK, CSRP1, CYP4A11, DBP, DDR1-DT, DEFB126, DGCR5, DGKQ, DHRS12, DIO3, DNAJA4, DNM1, DNMT1, DOK2,
DST, E2F1, ECH1, EDDM3A, EDDM3B, EEF1A1, EFCAB14, EFCC1, EIF2B5, EIF4G2, ELP6, ELSPBP1, ESRRA, ETV3, EVX1, FAM182A, FAM182B, FAM193B, FHIP2B, FLII, FSHR, FTSJ1, FUT5, FUT6, GALR1,
GATA2, GCGR, GGTLC2, GNL3L, GOLGA1, GP6, GPX5, GRIP2, GRTP1, GTF2E2, GUCA1B, H2BC10, H2BC12, H2BC12L, H2BC6, H2BC7, H2BC9, H4C4, H4C8, HAP1, HES2, HNF4G, HOXA3, HOXD3, HOXD9,
HSPA8, HTR1D, HUWE1, IBTK, IFNA21, IGF2-AS, IGHA1, IGHG1, IHH, IKZF4, IL36A, IL36G, KCNH4, KCNJ14, KERA, KIAA0319L, KLHL28, KLHL29, KLHL35, KRT84, KRT8P12, LAMA1, LARP4B, LAS1L, LENEP,
LINC00474, LOC100129648, LOC100506571, LOC399904, LOC440792, LOC730227, LOC79999, LOC80054, LPAL2, LRTM1, LY6G6E, LYZL6, MAGEB4, MAGIX, MED12, MED14, MGAT3, MIP, MLN, MOS, MPPED1, MRC2, MRM1, MSL3, MSX2,
MTNR1A, MTRF1L, MUTYH, NAA60, NCAPH2, NCOA2, NCR2, NEURL1, NFRKB, NHERF4, NONO, NOS2, NPFF, NR2F6, NSDHL, NUP214, OCLM, OR1F2P, OR2C1, OR2S2, OR7A17, OR7E19P, PAFAH1B3, PARD6B, PCDHGA10,
PCNA, PDE6A, PI4KB, PIDD1, PLEKHG6, PLXNA1, PNPLA2, POGZ, POLE, POU6F1, PPP4R4, PPY2P, PQBP1, PRDM11, PRDM13, PRLH, PRM2, PRMT7, PSG11, RDH8, RGS12, RGS6, RIC8A, RNASEL, RNH1,
RPL10, RPL3, RPL3L, RPL41, RPS18, RPS24, RRH, RUNX2, S1PR2, SERPINB13, SETDB1, SGCG, SGF29, SIRT5, SLAMF1, SLC2A8, SLC5A5, SLC5A6, SLC6A11, SLC6A5, SLCO5A1, SMO, SMPD1, SPAG11B, SPG21,
SPINT3, SPTB, SPTLC2, SQSTM1, ST8SIA2, STAB2, STK11, TBR1, TFDP3, TIMELESS, TIMM17B, TLE6, TLL2, TLX1, TMSB10, TNFAIP1, TNMD, TNP1, TNR, TP53AIP1, TP63, TPM1, TPRA1, TPT1, TRADD,
TRIM62, TRPV5, TTC31, TTC38, TUB, TUG1, UBASH3A, UBE2A, UCP3, UNC93A, USP22, VCX2, WASHC5, WDR55, WFDC8, XYLB, YJU2, ZBP1, ZBTB7A, ZC3H7B, ZCWPW1, ZNF324B, ZNF343, ZNF446, ZNF79

Gene set: CASK knockdown 96h HT29
